# CPC018 A375 6H-capsazepine-10.0

Organism: Homo sapiens
Source: Enrichr library LINCS L1000 Chem Pert
Set type: genes differentially expressed after treatment with a drug or compound
Resource: https://clue.io/

Up-regulated or higher (29):
- DICER1 (dicer 1, ribonuclease III)
- PTK2B (protein tyrosine kinase 2 beta)
- FGF14 (fibroblast growth factor 14)
- KHDRBS1 (KH RNA binding domain containing, signal transduction associated 1)
- ITGB4 (integrin subunit beta 4)
- TRPM3 (transient receptor potential cation channel subfamily M member 3)
- KNL1 (kinetochore scaffold 1)
- LRPAP1 (LDL receptor related protein associated protein 1)
- INF2 (inverted formin 2)
- ING1 (inhibitor of growth family member 1)
- DDX19A (DEAD-box helicase 19A)
- GRN (granulin precursor)
- MNAT1 (MNAT1 component of CDK activating kinase)
- PPCDC (phosphopantothenoylcysteine decarboxylase)
- HSP90B1 (heat shock protein 90 beta family member 1)
- ALG12 (ALG12 alpha-1,6-mannosyltransferase)
- GAP43 (growth associated protein 43)
- TAOK1 (TAO kinase 1)
- XK (X-linked Kx blood group antigen, Kell and VPS13A binding protein)
- ABAT (4-aminobutyrate aminotransferase)
- SMC1A (structural maintenance of chromosomes 1A)
- DSG2 (desmoglein 2)
- NKAPD1 (NKAP domain containing 1)
- AGL (amylo-alpha-1,6-glucosidase and 4-alpha-glucanotransferase)
- SYNGR3 (synaptogyrin 3)
- TANK (TRAF family member associated NFKB activator)
- GUF1 (GTP binding elongation factor GUF1)
- HSPH1 (heat shock protein family H (Hsp110) member 1)
- HDC (histidine decarboxylase)

Down-regulated or lower (10):
ABHD2 ADD3 ALDH1A2 CDC42BPA DAXX DKK3 IL1R1 RETREG2 RPS16 STK10
